# Hey2 KO mouse GSE6526 sample 1512

Organism: Mus musculus
Source: Enrichr library Gene Perturbations from GEO
Set type: genes differentially expressed after knockdown, knockout, mutation or overexpression of the named gene
Resource: http://www.ncbi.nlm.nih.gov/geo/

Up-regulated or higher (372):
Ik, Mgst1, Npr2, Atp1b3, Cdh11, Pkd2, Tmem50a, Ctbp1, Rps2, Fzd2, Coro1b, Fat1, Scand1, Zc2hc1a, Dpysl2, Perp, Rere, Plin3, Gm6402, Oaz1-ps, Leprot, F2r, LOC100503721, Dctn6, Lum,
Pde5a, Pafah2, Dctn2, Fabp5, Rnase4, Dek, Appl2, Gnai2, Ccni, Commd3, Atp6v0e, Calr, Sema3c, Pcbp1, Prdm6, Akr1c14, Pdlim2, Trappc2l, Cxcl15, Scpep1, Oat, Lix1l, Cd164, Slc12a2, Prelp,
Sumo2, Ubr5, Il2, Lxn, A130088B03Rik, Hexb, Ranbp9, Rpl32, Cd81, Smim14, Emb, Lratd2, 4921524J17Rik, Gstt1, Fhl1, 2310022B05Rik, Ephx1, Slc44a2, Wdr83os, Nrbp2, Atp6v1a, Mid1ip1, Jpt1, Scara3, Ank,
Bicc1, Parm1, Vkorc1, C1s1, Sesn1, Adamtsl3, Clec2d, Papss1, Gstm2, Rpl22l1, Ndufs2, Idh1, Myh10, Higd1c, Vegfd, Mat2b, Pltp, Cdc42ep3, Aqp1, Atraid, Glt8d1, Surf1, Cyp1b1, Cxcl12, Etfa,
Nptn, Higd2a, Serpinb6b, 9630010G10Rik, Gm8225, Cyb5a, Paics, Atp6v1f, Dstn, Slc48a1, Nkain4, Igfbp3, Pcdhb17, Vps26c, Sdhaf4, Cavin3, Slc25a4, Fads1, Eif4a2, Gask1b, Aldh3a1, Ost4, Neat1, Pnp, MARC2,
Lrrc58, Serinc1, Sfrp2, Ccdc68, Homer3, Sh3bgrl, Synpo, Rps6-ps4, Mindy2, Ypel3, Ube2e1, Antxr1, Txnip, LHFP, Pmp22, Cd200, Rasa3, Cox6c, Nenf, Gab1, Cd55, Gpam, Trappc2b, Tsen34, Itgb5,
Tcp11l2, Sptssa, Ypel2, Ctnnb1, Mgp, Fbxw17, Cbx6, Omd, Lamp1, Pfn2, Polr2a, Clk1, Sulf1, Slc5a3, Myo18a, Crip2, Cd9, Tmem106b, Naa38, Hnrnpa0, Psenen, Skp1, Kpna2, Ndrg1, Psap, Mtch1,
Tmem98, Prmt2, Pisd-ps3, Nme1, Il33, Tmem176b, Lamtor5, Lrp1, Slc66a3, Grina, Aco2, BC031181, Tjp1, Arhgef25, Laptm4a, Mrps6, C1ra, Dazap2, Fbln5, Ndnf, Serpinb9, Btf3, Ifitm2, Gm10268, Gpx8,
Ddah2, Dtx3, Ddb1, Id1, Adamts5, Col4a5, Uqcrh, Id3, Snx3, Angpt2, Akap11, Selenok, Gpx4, Fstl1, B2m, Hipk3, Flot1, Mettl9, Pamr1, Prkar1a, Gm11702, GM19558, Naca, Psme1, Oxct1,
Ccng2, Myadm, Tcl1b3, Nfe2l1, Hsbp1, Plod3, Myrf, Svil, Atp5f1a, Filip1l, Vps26a, Pdgfrb, Dennd5a, Serping1, Col1a1, Pisd-ps1, Atp5pf, Cat, Gm19579, AI256396, Col14a1, Dync1i2, Gm4076, Ndfip1, Stmn1,
Bloc1s1, Reep5, Plpp1, Rasl11a, Rnaset2a, Tvp23b, D030029J20Rik, Atp6v1g1, Pla2g4a, Ogn, Ywhae, Cyba, H2bc13, Cdh2, Skap2, Cdo1, Sdhc, Mxra8, Acadsb, Btg1, Lztr1, Vps28, Fzd1, Clta, Islr,
Itm2c, Pxk, GM3601, Foxc1, Cd24a, Snx18, Rpl22, Vnn1, Pcmtd2, Rps7, Ndufb4c, Ugt1a10, Tmem256, Hnrnpul1, Arhgap35, 2210419D22Rik, Tprg1l, Igfbp2, Gabarapl1, H3f3a, Rbp1, Spcs3, Tmem45a, Nop10, Atp5mk,
Smoc1, Gm3150, Rnf181, Efemp1, Bmp4, Eif4b, Tpp1, Akr1a1, Ywhaq, Nudt4, Cox7a2, Stx7, Ifitm3, Ndufa6, Snai2, Gas6, Bnc1, Ddx17, Tmt1a, Trappc6b, Pcbp2, Mrfap1, Nek9, Ltbp4, Fzd7,
Sema3d, Tanc1, Tspan31, Gpc6, Txndc12, Cpne1, Reck, Ube2h, H3f5, Pcdhga10, Ppic, Rcn2, Pigp, Polr2m, Rab9, Marcks, C78339, Rnf44, Tmbim6, Gxylt2, Smim11, Glyr1, Pip4p2, Selenop, Bag3,
Krcc1, Tspan3, LOC100048884, Itm2b, Calhm5, Rpn2, Sema3f, Ap3s1, Ptgr1, Paip2, Acadm, Hsd17b4, Oaz1, Nbr1, Rnf145, Man1a, Tmco1, Ehbp1, Rpl7, Cox7a2l, Pawr

Down-regulated or lower (228):
Hsph1, Amd1, Ptgs2, Mat2a, Gm13363, Bcar1, Eif3c, Hspa1b, Skil, Ctdp1, Ndufa13, Dusp6, Srsf5, Flnc, Rplp2, Pgk1, Cd44, Slc3a2, Anp32b, Ccn2, Nop58, Eif2s2, Ankrd1, Emp1, Brd2,
Dusp5, Mcl1, Sat1, Rpl26, Mafk, Myc, Ier5, Tkt, Mt1, Hk2, Ranbp1, Sdc4, Rpl23a, Rhob, Timm23, Hsp90aa1, Rpl28, Hmga2, Eif5, Errfi1, Sertad2, Chac1, Rpl31-ps17, Crip1, Bhlhe40,
Kpnb1, Bloc1s2, Eif1, Atf4, Nfkbiz, Idi1, Gm16409, Mir100hg, Rpl8, Rars1, Actb, Nop56, Timp1, Hsp90ab1, Nop2, Pcna, Egr3, Egr2, Col4a1, Mak16, Ddit3, Dnajb1, 1200016E24RIK, Gm6788, Klf4,
Anxa8, Ddx39a, Malat1, Chst1, Socs3, Mir22hg, Rps26, Noct, Maff, Dnajb4, Hspa1a, Eif4a1, H3f3b, Hars1, Cct5, Akap12, Fst, Ndufa1, Lgals3, Nfil3, Ccn1, Btg2, Plk2, Enc1, Cebpb,
Plaur, Impdh2, Fos, Tnfrsf12a, Ptp4a1, Tuba4a, Arl6ip5, Spp1, Ccnl1, BC094435, Tars1, Klf6, Cstb, Fam107b, Gm16374, Itpripl2, Tpt1, Zfp36, Hspa5, Ier3, Slc30a4, Nars1, Phlda1, Srm, Fosl2,
Nhp2, Rpl41, Ubb-ps, Hspd1, C1qbp, Eif5a, Ankrd50, Sertad1, Eef1a1, 3930401B19Rik, Bud31, Gm10709, Slc2a1, Map2k3, Gm5526, Cnbp, Mt2, Fosb, Cdkn1a, Ier2, Hacd1, Junb, LOC100504949, Hsd17b12, Jund,
Phf5a, Mrto4, Ugdh, Phc2, Epha2, Hmox1, 1200015M12Rik, Tsr1, Utp4, Pcdh19, 5830408B19Rik, Ifrd1, Mthfd2, Rpl23, Uba52, Sgk1, Mcfd2, Fosl1, Dusp4, Nme2, Klf10, Psat1, Fscn1, Tinagl1, Ppp1r15a,
LOC100503055, Ddx3x, Jun, Eif6, Cxcl1, Hbegf, Rpl17-ps10, Rpl17, Asns, Pakap, Pmepa1, Csrnp1, Glrx5, Gm5805, Lgals1, Rpl31-ps12, Krt19, Pkp1, Gars1, E430024C06RIK, Eif3j1, Serpinb2, Slc7a1, Ereg, Ppa1,
Gnl3, Tnfaip3, S100a16, Osgin1, F3, Nr4a1, Swi5, Gadd45g, Ubc, Piezo1, Atf3, Socs5, Msln, Pim1, Tubb6, Rpl14, Slc7a5, Serpine1, Egr1, Ppib, Rps27rt, Dusp1, Lrrc59, Olr1, Dnaja1,
Hspb1, S100a4, Hmga1b

Study: GSE6526
